Set: LINS1
Species: Homo sapiens
Database: Harmonizome dataset CM4AI KOLF21J CRISPRi Gene Perturbation Atlas
Description: lines homolog 1 (NCBI Entrez Gene Database, 55180)
Set type: gene perturbation
Association: gene-gene perturbation associations by differential expression of gene A following perturbation of gene B
Measurement: gene expression by RNA-seq

Increased expression (236):
SCG2, PAX9, LYVE1, ARHGAP36, SIGLEC7, SSTR5, GPR22, TNIP3, RFPL3, BRINP2, SFTPB, AADACL4, NME5, ROBO4, IGFL3, CD14, IL22RA1, TMEM176A, TEX13B, TSGA13, GLUD2, HES3, TNFSF15, GSG1, NLRP10,
MS4A18, GSTT2, CHRNB4, RNF39, RTP3, PNLDC1, FGF7, PCDHGA11, NPR3, CCR10, FXYD3, HLA-DPA1, JCHAIN, KCNE1, CRH, MROH6, OCSTAMP, S100A1, LRRC63, B3GNT8, MMP28, CYP26A1, PRDM16, TMEM52B, CHRNG,
PNMA6F, CCER2, HOXC10, OR2T8, PROC, GC, DOK2, RASD1, SELL, OR56B2, GATA4, SOHLH1, RAG1, DEFB109B, MDFIC2, SMIM45, SMIM35, OR52P1, CIBAR2, CFAP276, TCIM, TMOD4, OTOF, SYT15, GDF6,
LRRC70, SCRG1, ZNF98, MS4A6E, GJA9, ABCC2, CD6, CEMP1, DNAJC5G, SLC6A3, FAM167A, PTPRH, PTGDR2, MS4A13, CCR8, CCR7, EXOC3L1, CCDC121, LSP1, SLC45A2, NPIPB9, OR52D1, NXPE2, CDH5, LMOD3,
GLT1D1, F2RL2, SPATA3, TAF7L, APOC4, ENTPD8, PCDHGA3, PCDHGA2, HCK, MUC16, SLC6A17, TBC1D10C, HSPA1L, GRIN1, KCNA6, C6orf163, S100A14, BTNL9, CXCR4, CTAGE9, CPSF4L, PTGIR, CYSLTR1, EGR3, TTC16,
FAM135B, LDLRAD2, GFY, OPTC, GJB6, ADAM18, SMPD3, ADRA2A, ZPBP, STRC, OR52N2, NKX6-1, SLC25A34, SEL1L2, KLK7, TBX1, ITGB3, KCNA5, SLC4A1, RASL11A, ACSBG2, TMEM31, BCL2L15, CD27, CFP,
NPC1L1, TECRL, SP100, DAND5, POTEI, MT1M, GLT6D1, CD86, BIN2, LY6G5C, CLCNKA, CCNO, ST18, ISX, SHBG, CACNG3, DCST1, CARD9, MORC1, OR9Q1, CYBB, FNDC9, SEMG1, RUFY4, TRIM29,
HAMP, TMIGD3, RUMY1, WDR5B, B4GAT1-DT, GINS1, TUBB, RHBG, SPATC1, PIWIL4, TM6SF1, AZU1, DPF3, MYT1, PRMT7, ACACA, SLC6A6, PTPN1, CYB5R3, DNAJC13, TONSL, USP5, EEF1E1, EID2, ZNRD2,
INPP5A, CAMK2N1, EPB41L1, RCOR3, ANKRD46, USP6, LCK, PGM1, KCNH4, DEGS2, GTF2E1, TMEM245, TUBA1A, DNAAF3, ALG1L2, RPH3AL, PPFIBP2, ZNF25, MRPL16, TRPV6, LUC7L2, ZNF830, RNASEK, ACOX2, ARHGAP8,
PARP8, MYL9, CIBAR1, KPNA2, TMED4, DHX32, DMWD, CALM1, KCNK5, NDUFB7, FKBP7

Decreased expression (123):
DLX4, BTK, CHRFAM7A, GABRD, CASS4, CPZ, ADAMTS4, RAI1, SVEP1, PCDHB13, PPP1R3C, C2CD2L, CCDC38, SHD, LGR6, PTK6, MGARP, TMEM184A, ALPK2, DUSP10, FAM110D, NANOS3, OAZ3, PRH1-TAS2R14, LSMEM1,
NECTIN4, LOXHD1, MMAA, TSPAN16, H2AC1, C17orf113, ABI3, CCDC9B, PCDH12, GABRR1, ANG, PAXBP1, SMIM36, KCNG2, MESP2, NXNL2, PPT2, CYB5D2, SART1, POR, ZNF469, VPS37D, AGAP1, ATP6V1C1, GPX2,
SEPTIN5, DGKQ, ZNF610, ATP6V0D1, AKAP1, GFM2, ERO1A, PPIL1, CUBN, PLEKHG3, LHFPL2, CCNG1, PUM1, FAM120AOS, ARID1A, SYT12, SALL1, LOC102723564, PTPRD, DDX46, ITGB5, ZBTB21, PAWR, RBM22, CATSPERG,
MRAP, TOB1, TTLL1, ATP1B3, ECE2, EYA3, PCDHA5, POLR3A, ATP2B2, HMCES, XRCC2, LOXL1, CPVL, CLCN3, TRNAU1AP, FILIP1, LRMDA, GRM7, AP5B1, NDN, ATXN7, DNAJC4, GLS, PAN3, SCMH1,
CNOT12, ENPP5, RBAK, NUP58, ATL1, ZNF790, SERPINB6, DNAAF10, ACP2, BAMBI, ACSL1, MTG1, PRKG1, ADGRA3, ACY1, TLE1, GPR137C, UBE2G1, TEDC1, KCNAB1, RADX, ADGRG2, ZNF714
